Organism: Homo sapiens
Source: CM4AI KOLF21J CRISPRi Gene Perturbation Atlas, Harmonizome

Up-regulated genes (222):
ACAN, ADAM33, ADAMTS15, ADRB2, ADSS1, ADTRP, AGPAT4, AHSG, AKAP5, AMN, ANGPTL8, ANKRD34A, ANKRD63, ANXA8, APOL6, ARL13A, ASB10, ASIC4, ATOH1, ATP11C, AVPR2, BAZ2A, BCL2L15, C10orf67, C11orf42,
C1orf105, C1QL4, C1QTNF9B, C3orf80, C7orf57, C8orf74, C9, CARMIL2, CCDC9B, CD244, CD300A, CD300LF, CD79A, CEBPA, CENPO, CHAT, CHI3L1, CHRDL2, CLCNKB, CLEC18C, CLEC7A, CLNK, CNGB3, CNR2, COQ8A,
CPA2, CSMD3, CTSF, DERPC, DGAT2, DHDH, DNAI1, DRC1, DSC1, EDN2, EGFL6, EHF, EIF2S3B, EIF3CL, ELAVL4, ELFN2, EMC8, ENTPD2, ERICH6B, EXOC3L1, EZHIP, FAM180B, FAM20B, FANK1, FGL1,
FOXI3, GC, GCSAM, GJA5, GJC2, GNGT2, GPBAR1, GPR146, GPR22, GPR83, GPS1, GREP1, GSTM2, HBA1, HLF, ICAM1, IDH3G, IL1R1, IL4, ILKAP, ITIH2, ITIH4, IZUMO4, JAG2, JAKMIP1,
KANK2, KCNU1, KCTD17, KLHDC3, KLK2, KRT222, KRTAP5-2, LGR6, LMOD2, LOC124900192, LOXHD1, LRRC24, LRRC46, LY6G6D, MAMSTR, MAP3K19, MATCAP2, MFSD8, MPG, MPIG6B, MRGPRX3, MVB12B, MYL3, MYO7B, NANOS2,
NDST4, NHEJ1, NHLRC4, NOTCH3, NPIPB15, ODAPH, OR2A7, OR56A1, OR5H2, OSTN, OTOA, P2RX2, P2RX6, PAQR6, PARP15, PASD1, PAX6, PCDHB1, PCDHB12, PCDHGA2, PCDHGB1, PFKFB2, PGR, POU4F1, PPME1,
PRB4, PRCD, PRR22, PRR4, PRR5, PRSS21, PRSS36, PTPN7, PTPRH, RAB40AL, REEP6, RNF113B, RNLS, ROPN1B, RSPH1, SAXO5, SCP2, SDF4, SDS, SERPINA10, SH3TC2, SIGLEC15, SIRPG, SLC13A5, SLC14A1,
SLC18B1, SLC22A9, SLC2A2, SLC30A10, SLC31A2, SLC4A9, SLC6A2, SLC9C2, SOX14, SPATA25, SPATA31E1, SPINT4, SPMIP9, SPNS3, SPP2, SPTBN5, SSBP4, STRC, SUN3, TAF9, TAS1R3, TAS2R10, TAS2R13, TBC1D10C, TBC1D3L,
TBCA, TBPL2, TCEA3, TELO2, TGM4, TKTL1, TMEM217, TMPRSS12, TMPRSS6, TNFAIP8L2-SCNM1, TRIM15, TSPAN1, TSPAN8, UBE2L5, VCX3A, VGF, VTN, WDTC1, YIPF7, ZC3H11B, ZNF396, ZNF598

Silenced gene: SEMA5B
